Set: Macrophage And Microglia Genes Up-Regulated After Activation PMID15579277
Species: Mus musculus
Database: Enrichr library HDSigDB Mouse 2021
Study: PMID:15579277
Set type: gene signatures collected for Huntington's disease research
Resource: https://www.hdinhd.org/

Genes (177):
Hk3, Pdgfra, Ncf4, Dhcr24, Ints9, Il7r, Fos, Phlda1, Brca2, Bop1, Scaper, Bud23, Slc39a8, Cfi, Prrc1, Runx3, Gtf2a1, Vdr, Nfrkb, Cldn9, Wee1, Skil, Thrb, Ccn1, Tgfbi,
Map1a, Slco2b1, Tusc3, Slc11a1, Drg1, Mrc1, Ccl8, Igfbp5, Fat1, Plod2, Scg2, Mmp7, Etv5, Erbb3, Magea6, Ltb, Hmx1, H2ac13, Camk2g, Irs2, Ighm, Alox5ap, Col4a6, Itga9, Hes2,
Nr1d2, Thbs2, Fgl2, Tspyl2, Cfhr4, Ptpn7, Tgm2, Slc16a3, Clic5, Stk17b, Olr1, Cnp, Rtn1, Entpd5, Tpm2, Hbegf, Il10ra, Prpf6, Bid, Fn1, Pkmyt1, Smad7, S100a8, Skap2, Asb4,
Ptafr, Frat1, Las1l, Flt1, Myl4, Vamp5, Ssbp1, Tfeb, Ccl2, Lyn, Gbx1, Rbpms, Frat2, Cyld, Coro1a, Cdc5lrt1, Huwe1, Snrpc, Srpx2, Vegfa, Rad23a, Olfml2b, Pvalb, Guca2a, Fubp1,
Rb1, Aldh1a2, Ldha, Fars2, Timp1, Mknk2, Htr7, Pde6a, Card10, Gabpb1, Camk1, Gata1, Glmn, Ptpn2, Aoc2, Id1, Nfatc4, Alox5, Pak5, Rrp12, Ccl11, Apex1, Pla2g4a, Cox6b1, Cd163,
Ifna14, Ntrk3, Ppp2r3a, F3, Bub1, Fscn2, Traf2, Eloa, Rasgrp3, Arf6, Brd4, Zkscan5, Ptger3, Wdr73, Ifi35, Cxcl5, Dync1li2, Trpv6, Dffa, Vapb, Irf4, Abcc3, Fads1, Ptov1, Tnfrsf8,
Col13a1, Ccl4, Samd14, Ccl7, Rpe65, Bola2, H2ac4, Rnase1, Mmp12, Ighg1, Rgr, Slc31a2, Slc15a1, Scg5, Ppp2r1b, Gch1, Maoa, Snx29, Art3, Map3k8, Kcnj15, Ptpn22, S100a9, Sp100, Plaur,
Comp, Junb
